CPC006 HA1E 24H-mk-0591-80.0
Homo sapiens, Enrichr library LINCS L1000 Chem Pert

Set type: genes differentially expressed after treatment with a drug or compound
Resource: https://clue.io/

Up-regulated or higher (146):
- ACTG1 (actin gamma 1)
- ACTL7A (actin like 7A)
- ADAM20 (ADAM metallopeptidase domain 20)
- ADAM23 (ADAM metallopeptidase domain 23)
- ADCY2 (adenylate cyclase 2)
- ADH5 (alcohol dehydrogenase 5 (class III), chi polypeptide)
- ANKRD12 (ankyrin repeat domain 12)
- ANKRD17 (ankyrin repeat domain 17)
- ANP32A (acidic nuclear phosphoprotein 32 family member A)
- APEH (acylaminoacyl-peptide hydrolase)
- APOE (apolipoprotein E)
- ARF6 (ARF GTPase 6)
- ARHGEF3 (Rho guanine nucleotide exchange factor 3)
- ARID5A (AT-rich interaction domain 5A)
- ASMTL-AS1 (ASMTL antisense RNA 1)
- ASRGL1 (asparaginase and isoaspartyl peptidase 1)
- ATP2B1 (ATPase plasma membrane Ca2+ transporting 1)
- BAX (BCL2 associated X, apoptosis regulator)
- BAZ2A (bromodomain adjacent to zinc finger domain 2A)
- BCL2L10 (BCL2 like 10)
- BMP3 (bone morphogenetic protein 3)
- BTF3P11 (basic transcription factor 3 pseudogene 11)
- C2CD5 (C2 calcium dependent domain containing 5)
- CA4 (carbonic anhydrase 4)
- CABP5 (calcium binding protein 5)
- CASKIN2 (CASK interacting protein 2)
- CAV2 (caveolin 2)
- CAV3 (caveolin 3)
- CBLL1 (Cbl proto-oncogene like 1)
- CCL25 (C-C motif chemokine ligand 25)
- CCR9 (C-C motif chemokine receptor 9)
- CCT8 (chaperonin containing TCP1 subunit 8)
- CD40 (CD40 molecule)
- CD81 (CD81 molecule)
- CDH3 (cadherin 3)
- CDHR1 (cadherin related family member 1)
- CDK4 (cyclin dependent kinase 4)
- CEP76 (centrosomal protein 76)
- CGGBP1 (CGG triplet repeat binding protein 1)
- CLASP2 (cytoplasmic linker associated protein 2)
- CLN3 (CLN3 lysosomal/endosomal transmembrane protein, battenin)
- COL1A1 (collagen type I alpha 1 chain)
- COL8A2 (collagen type VIII alpha 2 chain)
- CSHL1 (chorionic somatomammotropin hormone like 1)
- CTSB (cathepsin B)
- CYP2W1 (cytochrome P450 family 2 subfamily W member 1)
- CYP3A4 (cytochrome P450 family 3 subfamily A member 4)
- DCAF10 (DDB1 and CUL4 associated factor 10)
- DDIT4 (DNA damage inducible transcript 4)
- DDX18 (DEAD-box helicase 18)
- DLEC1 (DLEC1 cilia and flagella associated protein)
- DPY19L1 (dpy-19 like C-mannosyltransferase 1)
- DRD2 (dopamine receptor D2)
- DTL (denticleless E3 ubiquitin protein ligase adapter)
- DYNC2LI1 (dynein cytoplasmic 2 light intermediate chain 1)
- EDA (ectodysplasin A)
- EDEM2 (ER degradation enhancing alpha-mannosidase like protein 2)
- ELMO3 (engulfment and cell motility 3)
- EMX1 (empty spiracles homeobox 1)
- EP300 (EP300 lysine acetyltransferase)
- EPOR (erythropoietin receptor)
- EPS8 (EGFR pathway substrate 8, signaling adaptor)
- ERBB3 (erb-b2 receptor tyrosine kinase 3)
- ERLIN1 (ER lipid raft associated 1)
- FBXO9 (F-box protein 9)
- FKBP2 (FKBP prolyl isomerase 2)
- FUS (FUS DNA/RNA binding protein)
- FUT1 (fucosyltransferase 1 (H blood group))
- G3BP2 (G3BP stress granule assembly factor 2)
- GFAP (glial fibrillary acidic protein)
- GLUL (glutamate-ammonia ligase)
- GNLY (granulysin)
- GPD2 (glycerol-3-phosphate dehydrogenase 2)
- GREM2 (gremlin 2, DAN family BMP antagonist)
- GRID2 (glutamate ionotropic receptor delta type subunit 2)
- GTPBP1 (GTP binding protein 1)
- GTSE1 (G2 and S-phase expressed 1)
- GUCY1B1 (guanylate cyclase 1 soluble subunit beta 1)
- GYS1 (glycogen synthase 1)
- H3C3 (H3 clustered histone 3)
- HACD3 (3-hydroxyacyl-CoA dehydratase 3)
- HDAC6 (histone deacetylase 6)
- HEATR1 (HEAT repeat containing 1)
- HEMK1 (HemK methyltransferase 1, mitochondrial release factors N(5)-glutamine)
- HNF4G (hepatocyte nuclear factor 4 gamma)
- HRC (histidine rich calcium binding protein)
- HSD17B11 (hydroxysteroid 17-beta dehydrogenase 11)
- HTRA2 (HtrA serine peptidase 2)
- HTT (huntingtin)
- IMPG1 (interphotoreceptor matrix proteoglycan 1)
- INVS (inversin)
- IRS4 (insulin receptor substrate 4)
- ITFG2 (integrin alpha FG-GAP repeat containing 2)
- ITGB3 (integrin subunit beta 3)
- JUN (Jun proto-oncogene, AP-1 transcription factor subunit)
- KRT10 (keratin 10)
- KXD1 (KxDL motif containing 1)
- MAIP1 (matrix AAA peptidase interacting protein 1)
- MPIG6B (megakaryocyte and platelet inhibitory receptor G6b)
- NFATC3 (nuclear factor of activated T cells 3)
- NOP14-AS1 (NOP14 antisense RNA 1)
- NPBWR2 (neuropeptides B and W receptor 2)
- NPM1 (nucleophosmin 1)
- NR0B1 (nuclear receptor subfamily 0 group B member 1)
- NR0B2 (nuclear receptor subfamily 0 group B member 2)
- NR2F6 (nuclear receptor subfamily 2 group F member 6)
- NRF1 (nuclear respiratory factor 1)
- NSUN5 (NOP2/Sun RNA methyltransferase 5)
- NUP85 (nucleoporin 85)
- OXSR1 (oxidative stress responsive kinase 1)
- PAF1 (PAF1 component of Paf1/RNA polymerase II complex)
- PMAIP1 (phorbol-12-myristate-13-acetate-induced protein 1)
- PMM2 (phosphomannomutase 2)
- PMP22 (peripheral myelin protein 22)
- PNLIPRP2 (pancreatic lipase related protein 2 (gene/pseudogene))
- PRKG1 (protein kinase cGMP-dependent 1)
- PSMB1 (proteasome 20S subunit beta 1)
- PTK2B (protein tyrosine kinase 2 beta)
- RALGDS (ral guanine nucleotide dissociation stimulator)
- RARB (retinoic acid receptor beta)
- RASGRP2 (RAS guanyl releasing protein 2)
- RBM15B (RNA binding motif protein 15B)
- RFC2 (replication factor C subunit 2)
- RHO (rhodopsin)
- RNF34 (ring finger protein 34)
- RPS6KA1 (ribosomal protein S6 kinase A1)
- RRP8 (ribosomal RNA processing 8)
- SEC22B (SEC22 homolog B, vesicle trafficking protein)
- SLC19A4P (solute carrier family 19 member 4, pseudogene)
- SLC27A3 (solute carrier family 27 member 3)
- SMC1A (structural maintenance of chromosomes 1A)
- SNCA (synuclein alpha)
- STK10 (serine/threonine kinase 10)
- TACC2 (transforming acidic coiled-coil containing protein 2)
- TBC1D1 (TBC1 domain family member 1)
- TRAP1 (TNF receptor associated protein 1)
- TRIM13 (tripartite motif containing 13)
- UBE2C (ubiquitin conjugating enzyme E2 C)
- UBQLN2 (ubiquilin 2)
- UNC93B1 (unc-93B1 regulator of TLR signaling)
- URI1 (URI1 prefoldin like chaperone)
- VWA7 (von Willebrand factor A domain containing 7)
- XPNPEP3 (X-prolyl aminopeptidase 3)
- ZNF862 (zinc finger protein 862)
- ZWINT (ZW10 interacting kinetochore protein)
- ZXDB (zinc finger X-linked duplicated B)

Down-regulated or lower (202):
GABBR2, DKK3, BTN3A1, PTPN13, LYRM1, ID4, DPYD, ULK2, ASB1, CCND3, COCH, C2CD2, COLGALT2, GFI1B, DCK, CDC42BPA, GTF2A1, ATRX, ELOC, MAPKAPK5, CD84, GPR63, GADD45B, CD86, LHCGR,
NOS2, NRXN2, BAD, MPP3, NRP1, HROB, ATP5MJ, CHRNA4, TSPAN3, SOX11, MYL9, OXCT1, ANXA11, GORASP2, DSCR4, CDC16, GRN, MFNG, MARS1, AKT1, GAS8-AS1, ALDH18A1, IDH3G, COPS8, RREB1,
DNAH3, KLK13, LSR, GRK3, STAT5B, KLF9, LMX1B, DAXX, NSDHL, KIFBP, RGS2, CTDSPL, GPATCH3, CLSTN1, H2AC8, SPINK2, HLA-DOA, IVD, FDFT1, AICDA, CHL1, CIZ1, RADX, PSMC6, EIF5A,
CACNB1, CNIH1, NGRN, PUM2, COPZ1, SIKE1, PKLR, CALM1, CMKLR1, PXN, APAF1, GYG2, PRR16, GHR, APIP, AP3D1, CDKN2D, ARHGAP32, POU3F2, CES3, IGFALS, CLEC7A, GJD2, PRKAR1B, DRAM1,
H2BC5, ERAL1, XBP1, EPS8L2, AKAP13, NR2E3, CD8B, H4C4, DCAF8, ANKRD46, EPCAM, ACAA2, L1CAM, EIF3M, BTBD3, TIMM17B, CFHR4, NKAPD1, ID3, NUP133, PATJ, ACTB, TP53BP1, PGAP4, CD47,
ADAM17, MYO10, ADSS2, ACSBG1, SNX6, CTDP1, IQCH, ALPL, PPID, NUS1P3, IL1R1, ATP8A1, FLAD1, ZNF10, ADCY1, IKZF4, CDKL5, ACTR5, CCDC81, PVR, ADAM18, PTPN21, ADAM5, CTDSP1, KCTD5,
RPN1, ENOPH1, NPR1, ARHGDIB, CXCR3, GNL3L, COQ8A, ASB8, CCDC59, BCLAF1, FTSJ1, TMED10, GTF2E2, CLN8, RECK, GMNN, C11orf71, CARS2, ZFAND5, ARL3, SLC37A4, CEP135, CPNE6, CD36, ASB9,
ACSL5, ATP6V0E2, PIK3R3, DUSP3, CCL18, POP4, EPHA4, PPP1R14B, ACADL, PIGB, EID1, PPWD1, API5, COX5A, WASF3, ERBIN, NALF2, RPA1, NPEPL1, PIERCE1, DEGS1, GPLD1, REEP4, KNG1, APPBP2,
MAPKAPK2, MTA1
